CPC004 VCAP 6H-nsc 663284-10.0
Homo sapiens, Enrichr library LINCS L1000 Chem Pert

Set type: genes differentially expressed after treatment with a drug or compound
Resource: https://clue.io/

Up-regulated or higher (34):
BATF, AMDHD2, AURKA, ARHGAP28, PTK2B, CYLD, CACNG5, ABCA5, ESR1, C11orf71, HOMER2, APOE, DDX17, CA14, GP2, GYPA, NAXD, ABCC2, ABCA6, CCDC59, SYK, DSG2, PRCP, AMZ2, NUCB1,
ABCD3, ARID5B, CACNG4, MAGEB2, JPT2, XBP1, HNF4G, BCKDK, CA12

Down-regulated or lower (46):
- ADK (adenosine kinase)
- AGER (advanced glycosylation end-product specific receptor)
- ANK1 (ankyrin 1)
- AREG (amphiregulin)
- ARMH3 (armadillo like helical domain containing 3)
- ATP2A3 (ATPase sarcoplasmic/endoplasmic reticulum Ca2+ transporting 3)
- BAZ2A (bromodomain adjacent to zinc finger domain 2A)
- BRD3OS (BRD3 opposite strand)
- CAD (carbamoyl-phosphate synthetase 2, aspartate transcarbamylase, and dihydroorotase)
- CALHM2 (calcium homeostasis modulator family member 2)
- CALY (calcyon neuron specific vesicular protein)
- CAPG (capping actin protein, gelsolin like)
- CDC14B (cell division cycle 14B)
- CDC40 (cell division cycle 40)
- CDK10 (cyclin dependent kinase 10)
- CH25H (cholesterol 25-hydroxylase)
- CTSE (cathepsin E)
- CTTN (cortactin)
- DDX31 (DEAD-box helicase 31)
- DENR (density regulated re-initiation and release factor)
- DPT (dermatopontin)
- EIF3G (eukaryotic translation initiation factor 3 subunit G)
- ENDOU (endonuclease, poly(U) specific)
- ENPP1 (ectonucleotide pyrophosphatase/phosphodiesterase 1)
- ETF1 (eukaryotic translation termination factor 1)
- GAL (galanin and GMAP prepropeptide)
- GFPT1 (glutamine--fructose-6-phosphate transaminase 1)
- H2BC8 (H2B clustered histone 8)
- HNRNPH2 (heterogeneous nuclear ribonucleoprotein H2)
- IL16 (interleukin 16)
- IL17RC (interleukin 17 receptor C)
- IL27RA (interleukin 27 receptor subunit alpha)
- IQCH (IQ motif containing H)
- LYRM1 (LYR motif containing 1)
- MAPKAPK2 (MAPK activated protein kinase 2)
- MSX1 (msh homeobox 1)
- PLCB3 (phospholipase C beta 3)
- PPID (peptidylprolyl isomerase D)
- PTPN13 (protein tyrosine phosphatase non-receptor type 13)
- RECK (reversion inducing cysteine rich protein with kazal motifs)
- REEP5 (receptor accessory protein 5)
- SMNDC1 (survival motor neuron domain containing 1)
- TGM1 (transglutaminase 1)
- TMEM230 (transmembrane protein 230)
- TOX4 (TOX high mobility group box family member 4)
- ZNF148 (zinc finger protein 148)
